# CPD002 MCF7 24H-nifuroxazide-10.0

Organism: Homo sapiens
Source: Enrichr library LINCS L1000 Chem Pert
Set type: genes differentially expressed after treatment with a drug or compound
Resource: https://clue.io/

Up-regulated or higher (65):
ABI2, ADH5, ALDOB, ALG12, AMACR, ANK1, ARHGAP19, ARID1A, AVEN, BCL2L10, BHLHE40, BNC2, BNIP3L, CCDC30, CCR9, CDHR1, CLN3, CMAS, CREB1, CSF2RA, CTNNAL1, CTRB2, DICER1, DPT, DTL,
EBLN2, EPS15, ERLIN1, FBXL12, FFAR2, FOXC2, GABRB3, GNL3L, HDC, HEMK1, HUNK, HUS1, IPO9, KCND3, LHFPL6, LMO4, LOC100170939, METTL4, MLEC, NASP, NOC2L, NR3C1, NR4A2, PIGH, PLXNB2,
PRDM4, PROM1, PTK2B, PTMA, REEP5, RPAP1, SH3BP5, STK38, SYNGR3, TBC1D1, UBQLN2, XPNPEP2, XRCC4, ZNF148, ZNF174

Down-regulated or lower (47):
ABHD2, ADCK2, ADGRB3, ADI1, ATP6V1D, BMP15, CA14, CAPN9, CASQ2, CD7, COL4A3, CRHR2, CXCL2, DPYD, DR1, EFCAB14, ELAVL1, ERAP1, FNDC3A, FTSJ1, GUCY1A2, HPCAL4, IGFBP1, IKBKB, KIFBP,
KYAT3, L1CAM, LAMB4, NRG1, OPRM1, OXCT1, PAICS, PRDX6, PSMB10, PYGL, RREB1, SLC26A1, SNHG20, SOX11, ST3GAL5, STAT5B, SYP, TMT1A, TOR1A, ZNF91, ZSCAN18, ZSCAN2
